Gene list: AB-86-XY72_1uM
Species: Homo sapiens
Database: Harmonizome dataset NIBR DRUG-seq U2OS MoA Box Gene Expression Profiles
Description: Dose=1uM (Novartis)
Set type: drug perturbation
Association: gene-drug perturbation associations by differential expression of gene following drug perturbation
Measurement: gene expression by RNA-seq

Increased expression (9):
- PPDPF (pancreatic progenitor cell differentiation and proliferation factor)
- CDC20 (cell division cycle 20)
- APRT (adenine phosphoribosyltransferase)
- TRMT112 (tRNA methyltransferase activator subunit 11-2)
- CST3 (cystatin C)
- DCXR (dicarbonyl and L-xylulose reductase)
- GAPDH (glyceraldehyde-3-phosphate dehydrogenase)
- TMEM119 (transmembrane protein 119)
- SLC16A6 (solute carrier family 16 member 6)

Decreased expression (10):
- RPL11 (ribosomal protein L11)
- NFKBIA (NFKB inhibitor alpha)
- UBAP2 (ubiquitin associated protein 2)
- RBM15B (RNA binding motif protein 15B)
- NOMO2 (NODAL modulator 2)
- DHRS2 (dehydrogenase/reductase 2)
- HOXC6 (homeobox C6)
- SLC39A7 (solute carrier family 39 member 7)
- YBX1 (Y-box binding protein 1)
- RRAS2 (RAS related 2)
